Organism: Homo sapiens
Source: Enrichr library LINCS L1000 Chem Pert
Set type: genes differentially expressed after treatment with a drug or compound
Resource: https://clue.io/

Up-regulated or higher (60):
- AAK1 (AP2 associated kinase 1)
- ACOX1 (acyl-CoA oxidase 1)
- AGPAT1 (1-acylglycerol-3-phosphate O-acyltransferase 1)
- AOX1 (aldehyde oxidase 1)
- AP3S2 (adaptor related protein complex 3 subunit sigma 2)
- APOE (apolipoprotein E)
- APOOL (apolipoprotein O like)
- ASB6 (ankyrin repeat and SOCS box containing 6)
- ASF1B (anti-silencing function 1B histone chaperone)
- ATP6V0E1 (ATPase H+ transporting V0 subunit e1)
- ATRX (ATRX chromatin remodeler)
- ATXN2L (ataxin 2 like)
- AVIL (advillin)
- BAX (BCL2 associated X, apoptosis regulator)
- BRD4 (bromodomain containing 4)
- CBFA2T2 (CBFA2/RUNX1 partner transcriptional co-repressor 2)
- CEP104 (centrosomal protein 104)
- CHPT1 (choline phosphotransferase 1)
- CLPX (caseinolytic mitochondrial matrix peptidase chaperone subunit X)
- DDX27 (DEAD-box helicase 27)
- DHRS7 (dehydrogenase/reductase 7)
- DNASE1L2 (deoxyribonuclease 1 like 2)
- DNTTIP2 (deoxynucleotidyltransferase terminal interacting protein 2)
- DPT (dermatopontin)
- DSG2 (desmoglein 2)
- DSP (desmoplakin)
- DYRK2 (dual specificity tyrosine phosphorylation regulated kinase 2)
- EIF4B (eukaryotic translation initiation factor 4B)
- ELK4 (ETS transcription factor ELK4)
- FGFR2 (fibroblast growth factor receptor 2)
- FNDC3A (fibronectin type III domain containing 3A)
- GAR1 (GAR1 ribonucleoprotein)
- GCM2 (GCM transcription factor 2)
- GGTLC1 (gamma-glutamyltransferase light chain 1)
- GP9 (glycoprotein IX platelet)
- GPD2 (glycerol-3-phosphate dehydrogenase 2)
- GPRASP3 (G protein-coupled receptor associated sorting protein family member 3)
- GUCY1B2 (guanylate cyclase 1 soluble subunit beta 2 (pseudogene))
- HOOK2 (hook microtubule tethering protein 2)
- KLHL35 (kelch like family member 35)
- KRIT1 (KRIT1 ankyrin repeat containing)
- KRT5 (keratin 5)
- LSM14A (LSM14A mRNA processing body assembly factor)
- NAXD (NAD(P)HX dehydratase)
- NHLRC2 (NHL repeat containing 2)
- NPAS1 (neuronal PAS domain protein 1)
- NUP214 (nucleoporin 214)
- OGT (O-linked N-acetylglucosamine (GlcNAc) transferase)
- PMP22 (peripheral myelin protein 22)
- PNLIPRP2 (pancreatic lipase related protein 2 (gene/pseudogene))
- PTP4A1 (protein tyrosine phosphatase 4A1)
- PTPRF (protein tyrosine phosphatase receptor type F)
- PUS7L (pseudouridine synthase 7 like)
- PYGL (glycogen phosphorylase L)
- QPCTL (glutaminyl-peptide cyclotransferase like)
- STX1A (syntaxin 1A)
- TCF20 (transcription factor 20)
- UCP3 (uncoupling protein 3)
- VIPAS39 (VPS33B interacting protein, apical-basolateral polarity regulator, spe-39 homolog)
- ZNF493 (zinc finger protein 493)

Down-regulated or lower (34):
ATXN10, OR7C1, SH3BP5, CEP85, ASIC2, SERPINA6, PTMA, CNOT8, CACNB1, NQO2, ACOT9, DBH, DLEC1, KCNJ12, CSF2RA, ZNF443, ARHGEF4, ITCH, URI1, NOP14-AS1, CDK17, CAPN10, PDIA6, ATG3, DYNC2LI1,
IGFBP1, LHCGR, HTR5A, CLDN7, SLC5A6, IGFBP2, CARMIL1, AGRN, CACNA1I

Gene set: CPC017 HEPG2 6H-kb-r7943 mesylate-10.0
